# CRCGN015_HEPG2_48H:K14

Organism: Homo sapiens
Source: Harmonizome dataset Carcinogenome Chemical Perturbation Carcinogenicity Signatures
Set type: small molecule perturbation
Association: gene-small molecule perturbation associations by differential expression of gene following small molecule perturbation
Measurement: gene expression by L1000 assay

aspirin 33.1 um perturbation at 48 h in HEPG2 (Carcinogenome)

Increased expression (2):
- ANO10 (anoctamin 10)
- LRPAP1 (LDL receptor related protein associated protein 1)

Decreased expression (7):
MT1X, BIRC2, EIF5, TM9SF3, MAFF, ALDH1A1, SYBU
